# CP-944629

Organism: Homo sapiens
Source: DSigDB
Evidence: expression signature from Connectivity Map microarrays

Down in PC3 cells (19):
- CXCL8 (C-X-C motif chemokine ligand 8)
- EXOC5 (exocyst complex component 5)
- F2RL1 (F2R like trypsin receptor 1)
- FH (fumarate hydratase)
- GDF15 (growth differentiation factor 15)
- GULP1 (GULP PTB domain containing engulfment adaptor 1)
- MAT2A (methionine adenosyltransferase 2A)
- MBNL1 (muscleblind like splicing regulator 1)
- MCM4 (minichromosome maintenance complex component 4)
- MET (MET proto-oncogene, receptor tyrosine kinase)
- NMD3 (NMD3 ribosome export adaptor)
- PEG10 (paternally expressed 10)
- PRKDC (protein kinase, DNA-activated, catalytic subunit)
- PSAT1 (phosphoserine aminotransferase 1)
- RRM1 (ribonucleotide reductase catalytic subunit M1)
- SEC23A (SEC23 homolog A, COPII component)
- SPTLC1 (serine palmitoyltransferase long chain base subunit 1)
- THBS1 (thrombospondin 1)
- TMED2 (transmembrane p24 trafficking protein 2)
